# lynestrenol-2037

Organism: Homo sapiens
Source: Harmonizome dataset CMAP Signatures of Differentially Expressed Genes for Small Molecules
Set type: small molecule perturbation
Association: gene-small molecule associations by differential expression of gene following small molecule perturbation
Measurement: gene expression by microarray

Increased expression (98):
A4GNT ABCA1 ABCG2 ACOT9 APBB2 APOBEC3C ARL4C ARR3 BCAM C1orf159 C2CD2L CAST CBY1 CDHR2 CIDEC CKB CRY2 CTBP2 DIO2 DNAJB5 EEIG1 ELMO2 ENG ERCC8 ERG28
ETV7 FASN FPR2 FSCN1 FSCN3 GOSR1 GPR12 GPX2 H1-3 H4C11 H6PD HIP1 HLA-DOA HTR6 ICAM2 IDS IFNA17 IL1R2 IL1RAPL2 INO80D ITGA10 KBTBD4 KCNC3 KRT32 KRT6B
LILRB2 LRRK1 METTL5 MT3 MTM1 MYLIP MYOC NEBL NEUROD2 NF1 NPFFR1 NUDT2 PADI1 PAX3 PCGF2 PCSK6 PDK2 PGC PLEK2 PLS1 PPP2R2B RARS1 RASGRP2 RASL11B RGS16
ROBO4 RPL23AP32 SAG SAP30 SEZ6L SLC2A5 SLC66A1 SLC67A1-AS SMAD6 SMPD2 SOCS2 SULT1B1 TAX1BP3 TBC1D29P TBL1X TMEM74B TRMO TSC22D3 TSSK2 UTP25 XPNPEP3 ZNF268 ZNF79

Decreased expression (99):
ACADS, ADAMTS12, AEN, AIRIM, AKIP1, AP3M2, BAHD1, BATF, BBC3, C9orf40, CD33, CHST11, CISD1, COG4, DDB1, DEAF1, DECR2, DENND4B, DERL2, DOK2, DUSP22, DYSF, EDC3, EGLN2, FANCF,
FBXL15, FCGR2B, FKBP2, FLT3, GAB2, GALR3, GATAD2A, GOLPH3L, GPNMB, HMBOX1, IGFLR1, IL2RG, IL4R, IRF2BP1, KCNMB1, KCNN2, KHDC4, KIFAP3, KIFC1, LHFPL2, LIN7A, LXN, MAPKBP1, MECR, MGRN1,
MLC1, MTRF1, MX2, NAGPA, OSGEPL1, PAFAH1B3, PALS2, PEF1, PEX26, PIGR, PLCD1, PLEKHM2, PLEKHO2, PMEL, POR, PRR14L, PSTPIP1, PTTG3P, RAB36, RBM47, RCBTB2, RECQL4, RHOC, RHOH, RNF122,
RWDD2B, SELENOW, SELP, SEMA4D, SH3YL1, SLC25A22, SLC27A5, SLC8B1, SLC9A1, SNAPC1, SPR, SUPT5H, TAF12, TENT5A, TMUB2, TSPAN32, TTC23, TTC31, USP8, VPS39, WDR82, XAF1, ZC3H12A, ZNF32
